Organism: Homo sapiens
Source: Enrichr library Proteomics Drug Atlas 2023
Set type: proteins whose abundance changes after treatment with a compound
Resource: https://www.nature.com/articles/s41587-022-01539-0

Up-regulated or higher (145):
- ACOT7 (acyl-CoA thioesterase 7)
- AKIRIN2 (akirin 2)
- ANP32A (acidic nuclear phosphoprotein 32 family member A)
- ARHGDIB (Rho GDP dissociation inhibitor beta)
- AXIN1 (axin 1)
- AZGP1 (alpha-2-glycoprotein 1, zinc-binding)
- AZIN1 (antizyme inhibitor 1)
- B2M (beta-2-microglobulin)
- BCLAF3 (BCLAF1 and THRAP3 family member 3)
- BRD10 (bromodomain containing 10)
- CCDC88A (coiled-coil and HOOK domain protein 88A)
- CCNA1 (cyclin A1)
- CDC25B (cell division cycle 25B)
- CDKN3 (cyclin dependent kinase inhibitor 3)
- CHCHD4 (coiled-coil-helix-coiled-coil-helix domain containing 4)
- CINP (cyclin dependent kinase 2 interacting protein)
- CMC1 (C-X9-C motif containing 1)
- CNBP (CCHC-type zinc finger nucleic acid binding protein)
- CORO1A (coronin 1A)
- COX4I1 (cytochrome c oxidase subunit 4I1)
- CPPED1 (calcineurin like phosphoesterase domain containing 1)
- DENND4A (DENN domain containing 4A)
- DEPDC1 (DEP domain containing 1)
- DIXDC1 (DIX domain containing 1)
- DMWD (DM1 locus, WD repeat containing)
- DNAAF2 (dynein axonemal assembly factor 2)
- DNAH12 (dynein axonemal heavy chain 12)
- DNAJA2 (DnaJ heat shock protein family (Hsp40) member A2)
- DONSON (DNA replication fork stabilization factor DONSON)
- DOT1L (DOT1 like histone lysine methyltransferase)
- EEF1A1 (eukaryotic translation elongation factor 1 alpha 1)
- EIF3A (eukaryotic translation initiation factor 3 subunit A)
- ELMOD2 (ELMO domain containing 2)
- ENDOV (endonuclease V)
- ERVMER34-1 (endogenous retrovirus group MER34 member 1, envelope)
- F3 (coagulation factor III, tissue factor)
- FANCE (FA complementation group E)
- FEN1 (flap structure-specific endonuclease 1)
- FGA (fibrinogen alpha chain)
- FGFBP1 (fibroblast growth factor binding protein 1)
- FIG4 (FIG4 phosphoinositide 5-phosphatase)
- FKBP7 (FKBP prolyl isomerase 7)
- GAPDH (glyceraldehyde-3-phosphate dehydrogenase)
- GLO1 (glyoxalase I)
- GPN3 (GPN-loop GTPase 3)
- H1-5 (H1.5 linker histone, cluster member)
- H4C1 (H4 clustered histone 1)
- HAUS7 (HAUS augmin like complex subunit 7)
- HELB (DNA helicase B)
- HERC4 (HECT and RLD domain containing E3 ubiquitin protein ligase 4)
- HNRNPU (heterogeneous nuclear ribonucleoprotein U)
- HSF2 (heat shock transcription factor 2)
- HSPA1A (heat shock protein family A (Hsp70) member 1A)
- HSPA6 (heat shock protein family A (Hsp70) member 6)
- HSPA8 (heat shock protein family A (Hsp70) member 8)
- IFIT1 (interferon induced protein with tetratricopeptide repeats 1)
- IFIT3 (interferon induced protein with tetratricopeptide repeats 3)
- IVNS1ABP (influenza virus NS1A binding protein)
- KARS1 (lysyl-tRNA synthetase 1)
- KIAA0586 (KIAA0586)
- KLHL21 (kelch like family member 21)
- KMT2B (lysine methyltransferase 2B)
- KPNA2 (karyopherin subunit alpha 2)
- LRRC59 (leucine rich repeat containing 59)
- LTA4H (leukotriene A4 hydrolase)
- LYAR (Ly1 antibody reactive)
- M1AP (meiosis 1 associated protein)
- MAGEA6 (MAGE family member A6)
- MRAS (muscle RAS oncogene homolog)
- MRPL44 (mitochondrial ribosomal protein L44)
- MYH10 (myosin heavy chain 10)
- MYNN (myoneurin)
- MYZAP (myocardial zonula adherens protein)
- N4BP2L2 (NEDD4 binding protein 2 like 2)
- NAA50 (N-alpha-acetyltransferase 50, NatE catalytic subunit)
- NDST1 (N-deacetylase and N-sulfotransferase 1)
- NEIL3 (nei like DNA glycosylase 3)
- NEK4 (NIMA related kinase 4)
- NUCB2 (nucleobindin 2)
- NUCKS1 (nuclear casein kinase and cyclin dependent kinase substrate 1)
- ODC1 (ornithine decarboxylase 1)
- PBK (PDZ binding kinase)
- PCLO (piccolo presynaptic cytomatrix protein)
- PCNA (proliferating cell nuclear antigen)
- PCYT1A (phosphate cytidylyltransferase 1A, choline)
- PFN1 (profilin 1)
- PGPEP1 (pyroglutamyl-peptidase I)
- PIMREG (PICALM interacting mitotic regulator)
- PIP (prolactin induced protein)
- PIP5K1A (phosphatidylinositol-4-phosphate 5-kinase type 1 alpha)
- PITX2 (paired like homeodomain 2)
- PLEKHH2 (pleckstrin homology, MyTH4 and FERM domain containing H2)
- PLXND1 (plexin D1)
- POLR2I (RNA polymerase II subunit I)
- PRDM16 (PR/SET domain 16)
- PROCR (protein C receptor)
- PRXL2C (peroxiredoxin like 2C)
- PSMA6 (proteasome 20S subunit alpha 6)
- PSRC1 (proline and serine rich coiled-coil 1)
- PWWP2A (PWWP domain containing 2A)
- QSER1 (glutamine and serine rich 1)
- RAB27A (RAB27A, member RAS oncogene family)
- RFLNB (refilin B)
- RHOC (ras homolog family member C)
- RNF26 (ring finger protein 26)
- RPL11 (ribosomal protein L11)
- RPL13A (ribosomal protein L13a)
- RPL31 (ribosomal protein L31)
- RPS13 (ribosomal protein S13)
- RPS17 (ribosomal protein S17)
- RPS20 (ribosomal protein S20)
- RPS23 (ribosomal protein S23)
- S100A14 (S100 calcium binding protein A14)
- S100A2 (S100 calcium binding protein A2)
- SAXO6 (stabilizer of axonemal microtubules 6)
- SEMA6B (semaphorin 6B)
- SERBP1 (SERPINE1 mRNA binding protein 1)
- SERPINH1 (serpin family H member 1)
- SLC12A8 (solute carrier family 12 member 8)
- SLC1A3 (solute carrier family 1 member 3)
- SLC38A2 (solute carrier family 38 member 2)
- SPSB3 (splA/ryanodine receptor domain and SOCS box containing 3)
- ST13 (ST13 Hsp70 interacting protein)
- SYTL3 (synaptotagmin like 3)
- TAF6L (TATA-box binding protein associated factor 6 like)
- TANC2 (tetratricopeptide repeat, ankyrin repeat and coiled-coil containing 2)
- TBC1D30 (TBC1 domain family member 30)
- TCEAL8 (transcription elongation factor A like 8)
- TET2 (tet methylcytosine dioxygenase 2)
- TEX264 (testis expressed 264, ER-phagy receptor)
- TRAF5 (TNF receptor associated factor 5)
- TRIM5 (tripartite motif containing 5)
- TRIR (telomerase RNA component interacting RNase)
- TRMO (tRNA methyltransferase O)
- TTLL4 (tubulin tyrosine ligase like 4)
- UBE2I (ubiquitin conjugating enzyme E2 I)
- ULK1 (unc-51 like autophagy activating kinase 1)
- USP27X (ubiquitin specific peptidase 27 X-linked)
- VIM (vimentin)
- VTA1 (vesicle trafficking 1)
- ZBTB40 (zinc finger and BTB domain containing 40)
- ZCCHC14 (zinc finger CCHC-type containing 14)
- ZG16B (zymogen granule protein 16B)
- ZNF16 (zinc finger protein 16)
- ZNF2 (zinc finger protein 2)

Down-regulated or lower (146):
- QTRT1 (queuine tRNA-ribosyltransferase catalytic subunit 1)
- MIS12 (MIS12 kinetochore complex component)
- NDFIP1 (Nedd4 family interacting protein 1)
- ACSM3 (acyl-CoA synthetase medium chain family member 3)
- AAMDC (adipogenesis associated Mth938 domain containing)
- PDXK (pyridoxal kinase)
- ZNF428 (zinc finger protein 428)
- TNFRSF10D (TNF receptor superfamily member 10d)
- CDKN1A (cyclin dependent kinase inhibitor 1A)
- CAPZB (capping actin protein of muscle Z-line subunit beta)
- WIPI1 (WD repeat domain, phosphoinositide interacting 1)
- GEMIN2 (gem nuclear organelle associated protein 2)
- THBS1 (thrombospondin 1)
- CHML (CHM like Rab escort protein)
- DDX19A (DEAD-box helicase 19A)
- ITGA6 (integrin subunit alpha 6)
- BRD7 (bromodomain containing 7)
- NCOA4 (nuclear receptor coactivator 4)
- SERPINB8 (serpin family B member 8)
- PHLDB3 (pleckstrin homology like domain family B member 3)
- PTTG1IP (PTTG1 interacting protein)
- SLC35A1 (solute carrier family 35 member A1)
- BTBD3 (BTB domain containing 3)
- F2RL1 (F2R like trypsin receptor 1)
- DCP2 (decapping mRNA 2)
- NUDT6 (nudix hydrolase 6)
- SLC7A1 (solute carrier family 7 member 1)
- TRPM7 (transient receptor potential cation channel subfamily M member 7)
- DNAJB9 (DnaJ heat shock protein family (Hsp40) member B9)
- MTHFR (methylenetetrahydrofolate reductase)
- MFAP3L (microfibril associated protein 3 like)
- LYST (lysosomal trafficking regulator)
- ERH (ERH mRNA splicing and mitosis factor)
- PAH (phenylalanine hydroxylase)
- PRMT8 (protein arginine methyltransferase 8)
- PLPP6 (phospholipid phosphatase 6)
- MREG (melanoregulin)
- TECPR2 (tectonin beta-propeller repeat containing 2)
- TMC4 (transmembrane channel like 4)
- CD63 (CD63 molecule)
- CPN1 (carboxypeptidase N subunit 1)
- MPZL2 (myelin protein zero like 2)
- SCAI (suppressor of cancer cell invasion)
- PPIP5K1 (diphosphoinositol pentakisphosphate kinase 1)
- VTN (vitronectin)
- SESN1 (sestrin 1)
- NDUFA11 (NADH:ubiquinone oxidoreductase subunit A11)
- MZT2A (mitotic spindle organizing protein 2A)
- CABLES2 (Cdk5 and Abl enzyme substrate 2)
- PIP4P1 (phosphatidylinositol-4,5-bisphosphate 4-phosphatase 1)
- IFNGR1 (interferon gamma receptor 1)
- PPP2R5B (protein phosphatase 2 regulatory subunit B'beta)
- NPDC1 (neural proliferation, differentiation and control 1)
- FAAH (fatty acid amide hydrolase)
- TBC1D23 (TBC1 domain family member 23)
- GPRASP2 (G protein-coupled receptor associated sorting protein 2)
- IFRD1 (interferon related developmental regulator 1)
- NDRG1 (N-myc downstream regulated 1)
- ADIRF (adipogenesis regulatory factor)
- ICAM5 (intercellular adhesion molecule 5)
- PTPRU (protein tyrosine phosphatase receptor type U)
- MAN2B2 (mannosidase alpha class 2B member 2)
- LSM5 (LSM5 homolog, U6 small nuclear RNA and mRNA degradation associated)
- ATP13A2 (ATPase cation transporting 13A2)
- FGD1 (FYVE, RhoGEF and PH domain containing 1)
- PIEZO1 (piezo type mechanosensitive ion channel component 1 (Er blood group))
- GORAB (golgin, RAB6 interacting)
- MAP1LC3B2 (microtubule associated protein 1 light chain 3 beta 2)
- RANBP17 (RAN binding protein 17)
- MTHFD2L (methylenetetrahydrofolate dehydrogenase (NADP+ dependent) 2 like)
- TMEM184C (transmembrane protein 184C)
- SLC6A8 (solute carrier family 6 member 8)
- SLC49A4 (solute carrier family 49 member 4)
- SERINC5 (serine incorporator 5)
- LETMD1 (LETM1 domain containing 1)
- SLC9A6 (solute carrier family 9 member A6)
- SPTB (spectrin beta, erythrocytic)
- UQCC1 (ubiquinol-cytochrome c reductase complex assembly factor 1)
- MAP3K11 (mitogen-activated protein kinase kinase kinase 11)
- NECTIN2 (nectin cell adhesion molecule 2)
- CETN1 (centrin 1)
- FICD (FIC domain protein adenylyltransferase)
- BEND7 (BEN domain containing 7)
- CD40 (CD40 molecule)
- TMED3 (transmembrane p24 trafficking protein 3)
- OSMR (oncostatin M receptor)
- MARCKSL1 (MARCKS like 1)
- CCDC167 (coiled-coil domain containing 167)
- TMEM59 (transmembrane protein 59)
- UNC13B (unc-13 homolog B)
- PLEK (pleckstrin)
- SERINC1 (serine incorporator 1)
- APOB (apolipoprotein B)
- OPA3 (outer mitochondrial membrane lipid metabolism regulator OPA3)
- CCDC158 (coiled-coil domain containing 158)
- S100A10 (S100 calcium binding protein A10)
- ACTR1B (actin related protein 1B)
- HNRNPC (heterogeneous nuclear ribonucleoprotein C)
- ALDH2 (aldehyde dehydrogenase 2 family member)
- CD320 (CD320 molecule)
- LRP11 (LDL receptor related protein 11)
- SLC43A2 (solute carrier family 43 member 2)
- SEC11C (SEC11 homolog C, signal peptidase complex subunit)
- SLC19A2 (solute carrier family 19 member 2)
- TUBAL3 (tubulin alpha like 3)
- NCKAP5L (NCK associated protein 5 like)
- TNFSF9 (TNF superfamily member 9)
- SEC14L2 (SEC14 like lipid binding 2)
- CRIP2 (cysteine rich protein 2)
- ZNF175 (zinc finger protein 175)
- PRG4 (proteoglycan 4)
- PIP4K2A (phosphatidylinositol-5-phosphate 4-kinase type 2 alpha)
- ABHD6 (abhydrolase domain containing 6, acylglycerol lipase)
- C1QTNF3 (C1q and TNF related 3)
- CYP20A1 (cytochrome P450 family 20 subfamily A member 1)
- DNAJC30 (DnaJ heat shock protein family (Hsp40) member C30)
- TSPAN3 (tetraspanin 3)
- MCOLN1 (mucolipin TRP cation channel 1)
- FBXL2 (F-box and leucine rich repeat protein 2)
- CALU (calumenin)
- H1-0 (H1.0 linker histone)
- CTH (cystathionine gamma-lyase)
- AP1S1 (adaptor related protein complex 1 subunit sigma 1)
- WDFY2 (WD repeat and FYVE domain containing 2)
- RNF13 (ring finger protein 13)
- PIGO (phosphatidylinositol glycan anchor biosynthesis class O)
- SLC9A1 (solute carrier family 9 member A1)
- SLC71A2 (solute carrier family 71 member 2)
- ITM2B (integral membrane protein 2B)
- GATAD1 (GATA zinc finger domain containing 1)
- ACTN4 (actinin alpha 4)
- BNIP2 (BCL2 interacting protein 2)
- KLC3 (kinesin light chain 3)
- SLC7A11 (solute carrier family 7 member 11)
- WASF3 (WASP family member 3)
- NUMA1 (nuclear mitotic apparatus protein 1)
- TGDS (TDP-glucose 4,6-dehydratase)
- SERINC3 (serine incorporator 3)
- SLC25A26 (solute carrier family 25 member 26)
- NEDD8 (NEDD8 ubiquitin like modifier)
- INHBA (inhibin subunit beta A)
- BCORL1 (BCL6 corepressor like 1)
- MARCKS (myristoylated alanine rich protein kinase C substrate)
- KCNAB2 (potassium voltage-gated channel subfamily A regulatory beta subunit 2)
- EIF5A2 (eukaryotic translation initiation factor 5A2)
- MAGT1 (magnesium transporter 1)

Gene set: BQ-788
